Organism: Homo sapiens
Source: Enrichr library LINCS L1000 Chem Pert Consensus Sigs
Set type: genes differentially expressed after treatment with a drug or compound
Resource: https://maayanlab.cloud/sigcom-lincs/#/Download

Up-regulated or higher (249):
ACSL3, ACTA1, ACTN1, ACTN4, ADAM19, ADCY9, AKT3, ALCAM, ALDH1A3, ANKRD27, ANPEP, ANXA1, ANXA3, APOBEC3B, ARHGEF4, ASAP2, ATP11B, AUTS2, AXL, BCAT1, BCL2A1, BICD2, BID, BOP1, CALML5,
CAPG, CAV1, CBS, CCN1, CCN2, CCND1, CD44, CD53, CD9, CDC20, CDC42BPB, CELF2, CEP170, CERS6, CHST11, CKM, CLIC5, CLMN, COCH, COL6A1, COL6A2, COL7A1, COL9A2, COL9A3, CREB3L2,
CSGALNACT1, CSNK1E, CSRP2, CTSB, CTSV, CXCL1, CXCL2, CXCL3, CXCL8, DDX42, DIO2, DLC1, DNAJB2, DSP, DUSP3, DUSP7, DVL1, DYNC1H1, EHD4, ELK3, ELOVL1, ENTPD4, EPHA2, EPN2, ERO1A,
EZR, F2RL1, F3, FABP5, FADS2, FERMT2, FEZ2, FHL1, FLII, FLNA, FLNB, FOSL1, FSCN1, FSTL1, FXYD5, G0S2, GAB2, GFOD1, GLS, GOLIM4, GPM6B, GPRC5A, GRB10, GREM1, HBEGF,
HGS, HPCAL1, ICAM2, IER3, IKZF1, IL1RN, INHBA, IRAK1, ISG15, ITGA3, ITGA5, ITGA6, ITPKB, ITPR3, JCHAIN, KCNK1, KCNN4, KIF20A, KLF5, KLF6, KRT14, KRT17, KRT5, KRT7, KRT8,
LAMB3, LAMC2, LAMP1, LAPTM4B, LGALS1, LMCD1, LMO4, LOXL2, LPIN1, LRRFIP1, LSS, MACF1, MAP7D1, MAPK13, MATN2, MCAM, MEF2C, MFHAS1, MFSD12, MGLL, MICAL2, MICALL1, MINK1, MLPH, MLXIP,
MMP9, MSLN, MSN, MSX1, MT1E, MT1F, MT1G, MT1H, MT1HL1, MT1M, MT1X, MX1, MXRA7, MYH9, MYO10, NAV2, NCF4, NCK2, NPC1, NT5E, OGFRL1, OXTR, PADI2, PALLD, PARP8,
PCDH9, PDP1, PFKFB3, PFKP, PHLDA1, PIK3CD, PIK3R1, PLAT, PLAU, PLAUR, PMEPA1, PODXL, PPL, PPP1R13L, PPP2CB, PROM1, PTTG1IP, RASSF2, RBMS1, RCAN1, RELB, RFTN1, RGS4, RIOX2, RPS6KA2,
RRBP1, RUBCNL, S100A2, SAMD4A, SERHL2, SERPINE1, SLC35F2, SLC39A14, SLC39A4, SLC39A8, SLC43A3, SLC52A2, SLC7A1, SMTN, SMURF2, SORBS3, SPARC, SPHK1, SPINK2, SPINT2, SPOCK1, SPTBN1, SYNJ2, SYNM, TBC1D1,
TCL1A, TGFA, TGFB1, TGFB1I1, THBD, TLE1, TMEM158, TMEM184B, TNIP1, TNNC1, TNS3, TPM1, TPM4, TRAF3, TRPM4, TSPYL5, TYRP1, UPP1, VCL, VDAC1, WNT5B, WWC1, XPNPEP1, XPO7

Down-regulated or lower (245):
ABCB6, ABCC5, ABCG2, ABHD4, ADH1B, AGTR1, AHR, AKR1B10, AKR1C1, AKR1C2, AKR1C3, ALDH1A1, ALDH3A1, APOBEC3G, ARID4B, ATP10D, BAMBI, BANF1, BBOX1, BEX1, BLVRB, BSG, C1R, C1S, C7,
CA11, CA12, CD1B, CD1E, CDC42, CDH11, CDK1, CDKN1C, CDKN2C, CEP76, CETN2, CFB, CFI, CHEK2, CHPT1, CITED2, CKS2, CLDN10, CLU, COL1A2, COL3A1, COLEC12, CP, CPB1, CPE,
CPS1, CTSO, CXCL12, CYB5A, CYBA, CYP11A1, CYP1B1, DAZAP2, DCN, DEFB1, DHX40, DKK2, DNAJB9, DNAJC12, DNALI1, DPM3, DUSP2, EAPP, EFNA1, EIF1B, ELOVL4, EPHX1, ESR1, FBLN1, FBXO3,
FCER1A, FGG, FIS1, FRZB, FXYD2, GADD45G, GALNT14, GAP43, GAREM1, GAS1, GASK1B, GHITM, GLCE, GLUL, GPRASP1, GPX2, GSTA1, GSTA4, GSTT1, GULP1, HBP1, HLA-DQA1, HMGB2, HOXA5, HOXC6,
HOXD1, HOXD3, HSPA1A, HSPA6, ID2, ID4, IFT20, IGFBP2, ILF2, IRX5, ISG20L2, KANSL2, KCNE4, LACTB2, LDB2, LPAR6, MAF, MAFB, ME1, MEIS2, MGP, MLLT11, MNS1, MS4A6A, MSMB,
NAMPT, NAPA, NAV3, NDP, NDUFB5, NECAB3, NEU1, NHERF1, NLGN4X, NME5, NPY1R, NQO1, NR0B1, NR2F1, NR4A2, NREP, NUSAP1, OLFM1, OSER1, OSR2, P3H2, PAEP, PBX1, PCLAF, PCNA,
PDCD6, PDE1A, PDGFD, PEX2, PFDN5, PFKM, PIEZO2, PIR, PLAAT4, POLR2J, POLR2J2, PPIC, PPM1D, PPP1CC, PPP1R3C, PRDX2, PSMB8, PSMB9, PTPN13, PVALB, PYCARD, RAB5IF, RAD1, RAI2, RARRES2,
RELN, RNF128, ROBO1, RPL14, RPS25, RPS5, SCAND1, SDHC, SELENOP, SERPINE2, SESN1, SFRP4, SHQ1, SKAP2, SLC16A4, SLC1A1, SLC38A6, SLC3A1, SMPDL3A, SNCAIP, SPCS1, SRGN, SYBU, SYT1, TBC1D31,
TCEAL1, TCIM, TCN1, TDP2, TESC, TFDP2, TFPI, THBS2, TIPARP, TLR4, TMEM135, TMEM14B, TMT1A, TNFRSF11B, TOB1, TOMM70, TOP2A, TOX3, TRAM1, TRAPPC2L, TRIM2, TRIM22, TSPAN6, TSPAN8, TXNIP,
TXNL4B, UBE2A, UBE2C, VCAM1, VPS45, WEE1, WFDC2, WNT5A, YME1L1, YPEL5, ZBTB20, ZFPM2, ZNF304, ZNF329, ZNF551, ZNF586, ZNF606, ZNHIT1, ZSCAN18, ZSCAN31

Set: NPI-2358
